# Perturb_2098_KD_NFKB2_SRP256232

Organism: Homo sapiens
Source: Harmonizome dataset PerturbAtlas Signatures of Differentially Expressed Genes for Gene Perturbations
Set type: gene perturbation
Association: gene-gene perturbation associations by differential expression of gene A following perturbation of gene B
Measurement: gene expression by RNA-seq

KD perturbation targeting NFKB2 in bone osteosarcoma epithelial cells U2OS cell line (Study accession: SRP256232) (PerturbAtlas)

Increased expression (37):
FCMR, TNFSF8, ZNF444, MRNIP, DPF3, TSTD2, LSM8, NFATC2, IQGAP2, TMEM120B, LGALS8, PFKFB2, IGFL2, H4C9, CCDC85B, ZNF224, HRNR, NQO2, NUDT3, NKX6-2, TP53TG5, MMP3, GANC, TNK1, ARRDC1,
ATXN2, ZNRF1, RFX5, PAQR3, CDC42SE1, MALSU1, ARSG, DEPDC1, C1orf56, LRRC17, ZSCAN5A, SLC9A5

Decreased expression (65):
- RFC5 (replication factor C subunit 5)
- CLVS1 (clavesin 1)
- CCDC107 (coiled-coil domain containing 107)
- H1-0 (H1.0 linker histone)
- CERKL (CERK like autophagy regulator)
- POLG (DNA polymerase gamma, catalytic subunit)
- MMP24OS (MMP24 opposite strand)
- THOC6 (THO complex subunit 6)
- PCGF2 (polycomb group ring finger 2)
- TRAPPC4 (trafficking protein particle complex subunit 4)
- DEGS2 (delta 4-desaturase, sphingolipid 2)
- AFG3L2 (AFG3 like matrix AAA peptidase subunit 2)
- TNPO1 (transportin 1)
- DNAH11 (dynein axonemal heavy chain 11)
- TMEM79 (transmembrane protein 79)
- FIZ1 (FLT3 interacting zinc finger 1)
- ABHD14A (abhydrolase domain containing 14A)
- CNPY2 (canopy FGF signaling regulator 2)
- HGS (hepatocyte growth factor-regulated tyrosine kinase substrate)
- DEK (DEK proto-oncogene)
- KMO (kynurenine 3-monooxygenase)
- DENND2B (DENN domain containing 2B)
- PDHX (pyruvate dehydrogenase complex component X)
- SRPX2 (sushi repeat containing protein X-linked 2)
- ZNHIT3 (zinc finger HIT-type containing 3)
- CGREF1 (cell growth regulator with EF-hand domain 1)
- PDGFRL (platelet derived growth factor receptor like)
- EFHC1 (EF-hand domain containing 1)
- P4HA3 (prolyl 4-hydroxylase subunit alpha 3)
- TSPAN31 (tetraspanin 31)
- MYL6 (myosin light chain 6)
- PINK1 (PTEN induced kinase 1)
- MOCS1 (molybdenum cofactor synthesis 1)
- STUB1 (STIP1 homology and U-box containing protein 1)
- VIL1 (villin 1)
- ZBTB46 (zinc finger and BTB domain containing 46)
- RAD23A (RAD23 nucleotide excision repair protein A)
- ACOT8 (acyl-CoA thioesterase 8)
- PIAS1 (protein inhibitor of activated STAT 1)
- MLX (MAX dimerization protein MLX)
- FAS (Fas cell surface death receptor)
- CD74 (CD74 molecule)
- PRIMPOL (primase and DNA directed polymerase)
- GARIN5A (golgi associated RAB2 interactor 5A)
- CYP24A1 (cytochrome P450 family 24 subfamily A member 1)
- PCED1B (PC-esterase domain containing 1B)
- GYG1 (glycogenin 1)
- C1orf35 (chromosome 1 open reading frame 35)
- NASP (nuclear autoantigenic sperm protein)
- PHYHIPL (phytanoyl-CoA 2-hydroxylase interacting protein like)
- ACSM3 (acyl-CoA synthetase medium chain family member 3)
- PKMYT1 (protein kinase, membrane associated tyrosine/threonine 1)
- MYH11 (myosin heavy chain 11)
- ANLN (anillin, actin binding protein)
- ENOSF1 (enolase superfamily member 1)
- PRKRA (protein activator of interferon induced protein kinase EIF2AK2)
- SARNP (SAP domain containing ribonucleoprotein)
- MAP4 (microtubule associated protein 4)
- IPPK (inositol-pentakisphosphate 2-kinase)
- NPB (neuropeptide B)
- RER1 (retention in endoplasmic reticulum sorting receptor 1)
- CFAP92 (cilia and flagella associated protein 92 (putative))
- RBM7 (RNA binding motif protein 7)
- GNB3 (G protein subunit beta 3)
- ZFP36L2 (ZFP36 like 2 zinc finger CCCH-type)
